Gene list: MGS1484 Murine skel muscle high fat diet 18wk v 12wk E-TABM-1039
Species: Mus musculus
Database: Enrichr library SysMyo Muscle Gene Sets
Study: E-TABM-1039
Set type: genes differentially expressed in disease samples or models against controls
Resource: http://sys-myo.rhcloud.com/

Down-regulated or lower (35):
- Slc25a1 (solute carrier family 25 (mitochondrial carrier, citrate transporter), member 1)
- Tceal8 (transcription elongation factor A (SII)-like 8)
- Prpf38a (PRP38 pre-mRNA processing factor 38 (yeast) domain containing A)
- Slc60a1 (solute carrier family 60 member 1)
- Pygl (liver glycogen phosphorylase)
- Prdm1 (PR domain containing 1, with ZNF domain)
- Thrsp (thyroid hormone responsive)
- Egr1 (early growth response 1)
- Tkt (transketolase)
- Acaca (acetyl-Coenzyme A carboxylase alpha)
- Acly (ATP citrate lyase)
- Ca5b (carbonic anhydrase 5B)
- Eif2s1 (eukaryotic translation initiation factor 2, subunit 1 alpha)
- Kcnj8 (potassium inwardly-rectifying channel, subfamily J, member 8)
- Saa2 (serum amyloid A 2)
- Fmo1 (flavin containing monooxygenase 1)
- Fdft1 (farnesyl diphosphate farnesyl transferase 1)
- Nherf4 (NHERF family PDZ scaffold protein 4)
- Id4 (inhibitor of DNA binding 4)
- Elovl6 (ELOVL fatty acid elongase 6)
- Chrna6 (cholinergic receptor, nicotinic, alpha polypeptide 6)
- Cfd (complement factor D)
- Gm527 (predicted gene 527)
- Amer1 (APC membrane recruitment 1)
- Mr1 (major histocompatibility complex, class I-related)
- Rgs2 (regulator of G-protein signaling 2)
- Wfikkn2 (WAP, follistatin/kazal, immunoglobulin, kunitz and netrin domain containing 2)
- Tdp2 (tyrosyl-DNA phosphodiesterase 2)
- Cdo1 (cysteine dioxygenase 1, cytosolic)
- Fasn (fatty acid synthase)
- Cep83os (centrosomal protein 83, opposite strand)
- Cep78 (centrosomal protein 78)
- Gm21992 (predicted gene 21992)
- Hsd11b1 (hydroxysteroid 11-beta dehydrogenase 1)
- Atcayos (ataxia, cerebellar, Cayman type, opposite strand)
